scopolamine N-oxide-5436
Homo sapiens, Harmonizome dataset CMAP Signatures of Differentially Expressed Genes for Small Molecules

Set type: small molecule perturbation
Association: gene-small molecule associations by differential expression of gene following small molecule perturbation
Measurement: gene expression by microarray

Increased expression (99):
ACTN2, ADAP2, ALOX5, ANGPTL2, APBA2, APOM, ARMCX4, ARNT, ASPN, BET1L, BIN1, BMP5, BRF2, CASR, CCRL2, CDH2, CES1, CLBA1, CLTA, COL5A1, DIO2, DOCK5, DPF1, DRD1, EPHA1,
ERC2-IT1, FEZ2, FOXN2, FUT6, FZD1, GABRR2, GK, GLS, GNG13, H3C12, HDAC7, HOXA6, IFI6, IFIT5, IQCC, IQCK, JAG1, KCNH6, KIF21B, KLF13, LRRTM2, LTB4R, MAPK14, MAPRE3, MED28,
MMP11, MOBP, MR1, MUC5B, MYCL, MYL4, MZF1, NFKBIL1, OR10C1, OR7A10, PADI1, PBXIP1, PCSK6, PILRA, PLA2G4C, PLEKHO2, PML, PPFIBP2, PRAMEF11, PTPN11, RAP2B, RBMS2, RPL35A, SARM1, SFTPB,
SHOX2, SLC24A3, SLC35E2A, SNCA, SOCS6, SPOCK3, STYK1, SVEP1, SYNC, TAGLN3, TAP1, TFAP2A, TICAM1, TMPRSS6, TNFRSF11B, TRD, TRMT1, UCHL1, ULBP1, XIST, ZC3H13, ZNF204P, ZNF407, ZNF639

Decreased expression (99):
AKR1B1, XRCC2, PNKP, TNFRSF14, ANP32A-IT1, C8ORF60, SLC12A8, FADS2, EFNA3, LRCH1, CGA, ACBD4, ZNF701, EMSY, PODNL1, CCNO, SMIM14, OSMR, CDR2L, GSTM2, DSCAM, ARHGDIG, GMEB1, STEAP1, RNF126P1,
SENP7, DGAT1, DRC9, ZNF816, IL15RA, ZNF205, SDC3, ALPK1, FLJ22184, SCN1B, ERN2, PRKCE, C10orf95, NKAIN1, SRD5A3, PCDHA6, LRP2, VGF, STEAP4, ZNF480, KLHL28, CHAC1, ATP8B1, ABI3BP, CLCF1,
ADRA2C, USP27X, GRB7, ARHGEF6, STRA6, FANCE, SYCP2, SLN, GABRB2, NOD1, ARL15, FGD1, BRINP2, ARHGDIB, ODAD2, NOL10, CRY2, STAG3L4, RHOBTB2, NRSN2, SP1, ACTG2, DRC8, CES3, MC1R,
RFTN1, FLT4, ADCY7, RUSC2, RNF122, GPX2, INPP5J, DBF4B, MRPS18C, ETNK2, C1QTNF3, TGFBR3, NDRG1, XYLT2, CBX8, IGFBP6, MAP1S, ARID3A, CPPED1, H2AC14, MUC3A, GBP2, MAPKBP1, OSGIN1
